Organism: Homo sapiens
Source: Enrichr library LINCS L1000 CRISPR KO Consensus Sigs
Set type: genes differentially expressed after knockdown, knockout, mutation or overexpression of the named gene
Resource: https://maayanlab.cloud/sigcom-lincs/#/Download

Up-regulated or higher (246):
SLC6A15, RPL7, BASP1, SGK1, FAM216A, MMP9, BID, LILRA2, PTK2, FKBP10, AKR7A3, TRIP13, PDLIM3, POLE2, VAV3, CAMP, RPL36AL, CD53, FBP1, FPR1, LMO3, HS3ST2, HEXB, FGR, GALNT11,
GAL, PDE10A, UGP2, PRUNE2, CDH6, AKR7A2, ADGRF5, BPI, FCER1G, APOBEC3B, KCNS3, RNASE3, MAPK1IP1L, CRYAB, KRAS, MMP8, HLA-DQA1, PNMA8A, HTRA1, RNASE6, RASA4, TFPI2, CTSG, ENG, CTSS,
ACAT1, BMP2, MCM6, SLC17A3, RPL36, HAVCR1, PWP1, LPCAT1, GOLGA8H, SLC3A1, LEMD3, CEACAM6, MT1F, GRAMD4, GALNT14, ADAMTS3, GNA14, AMACR, C5AR1, ADAMTS1, NUSAP1, LYN, AQP9, CENPE, CXCL14,
DHFR, UBE2C, MT1G, DLGAP5, CLDN3, CD93, SDC2, PCCA, CHIT1, GGT1, RGS5, LAIR1, GNS, CA2, VAT1, GNAS, RSL1D1, LTF, LMNB2, ATP8A1, CRABP1, KIF11, TCN1, LAT2, ATP13A3,
CDC45, ELK3, TRIP6, ASCL1, F2R, DPP6, NETO2, BCHE, TMT1A, LAMP5, RBM47, SLCO4C1, ADGRG1, XPO7, ADCY3, TNFSF10, MCOLN1, KLF7, ADGRA3, FCN1, SIRPA, HSPB8, CLCA1, LAPTM5, ZNF22,
QPCT, NDRG2, UBE2S, PBK, RGS4, ARMCX2, PTPRK, SNAP25, IL7R, TCF7L1, SLC25A13, CCNA2, CCDC47, CCP110, CPE, AKT3, CLDN4, LTA4H, E2F2, LMNB1, MYBL1, MGP, OAT, LEFTY1, NNMT,
SLC37A4, HCK, KIF14, NEFM, CTPS1, TIMP1, SCN3A, CEACAM8, PTP4A2, RPS17, LGALS1, PADI2, BICC1, NMU, DEFA4, DENND3, RXYLT1, TNNT1, MYL4, NRGN, GALNT7, PLEKHA1, PCP4, KCNJ16, BAG3,
ZWILCH, NUDT11, HMMR, GRN, CLC, GGH, MUC2, CCN2, RHOB, ADGRL2, TAGLN3, BCL6, PKD2, MT1E, MEF2C, ARG1, NID2, ENPEP, FCGR2A, BEX3, AKAP8, PDE4A, FXYD2, RPS4Y1, NR1H2,
AP2M1, YTHDF1, GPR183, MGLL, LAMP3, TSPYL5, IMPDH2, RFC2, CD320, SHLD2, CCL4, DCLK1, PAPSS2, NFIB, P3H2, CXCR4, NREP, FHL1, ITGA7, ALOX5AP, TUBA1A, MS4A3, ARRB2, CA11, SOD2,
CPM, APOLD1, SFRP1, HERC5, FAR2, SOCS2, XYLT1, SERPINB10, CXCL12, TNFRSF11B, AOC1, RBM3, GNG11, RBP1, BPIFA1, PXDN, DEFB1, KIF20A, JCHAIN, ARMCX1, MARCKS

Down-regulated or lower (246):
TMED10, ITPRID2, DENND2D, MXRA5, AKR1C1, PTGES, FLNB, PHF11, ETNK1, S100P, IFRD1, GPX2, ME1, CAV2, GOLGB1, CRYBG1, ITM2C, KRT81, CHAC1, CASP4, CHN1, STAM, SERPINB1, ABHD4, EMP1,
DDX42, WNT5A, NQO1, DDR2, AKR1B10, TCIM, PMP2, CFH, TNFRSF21, TPD52L1, NPAS2, CPA3, ZFP36L1, TRIM16, IFI16, MMP12, PLAAT4, GPRC5A, RCBTB1, FNTA, KRT13, SMAD1, OSBPL10, EIF5A, DNAJA2,
KYAT3, ECM1, TMEM50B, BHLHE41, TFF1, ALDH1A1, KRT15, AGR2, NFATC3, COPG1, EGR1, NSDHL, SELENOP, TBX3, CLGN, ROBO1, TPD52, SMG7, AGO3, CAV1, MAL, SAR1B, ADAM28, DCLRE1C, EHF,
PDIA4, SP140L, RPP38, SLC19A2, IL11RA, SEC31A, SUPV3L1, JUP, CEPT1, HSPG2, CNOT4, GLUL, PKP2, YAP1, DMAC2L, COL5A2, FABP4, KDM6A, CD9, CD2AP, PEG3, NAT1, RBP4, PLEKHB1, MMD,
NSG1, ENO2, MOCOS, KCNN4, DNAJB9, L1CAM, INTS6, SERPINB5, BCAR3, ELP1, FXYD3, ADIPOQ, WLS, ITGA6, PITX1, CLEC2B, AHNAK2, NAXD, BLVRB, VAMP1, ADH5, CLIP3, APOL1, GSTZ1, CD36,
LUM, LYPLA1, ASS1, DDIT3, MOK, EXOC1, NCK1, CYP26B1, VPS72, MREG, UST, TUBB2A, IL1R1, TIAM1, SORD, DYNLRB1, SRC, GCNT3, IFI44, SLC2A1, GOLT1B, KRT16, TSPAN8, LRRC15, ORC4,
SCAND1, BMI1, ARHGEF3, IFI27, GBP2, HMOX1, AKR1C2, KYNU, ARHGAP12, COL11A1, FA2H, CXCL11, LYPD1, CASP8, PERP, CCL20, DHRS2, IFI6, CCDC6, UPK1B, DAAM1, ZNF395, CXCL13, CD99, MUC5B,
KRT17, S100B, PTP4A1, PTX3, GPR137B, SMOX, KIN, POU2AF1, ST6GALNAC2, LPAR6, ABCA8, WSB1, OSER1, BIK, MDK, MAFB, ITGB4, IRS1, DSP, ALDH1A3, COLEC12, SCGB2A1, TF, IDH1, TRIB2,
PFKP, PLA2G2A, ITCH, CHL1, UBQLN2, LRRC1, IL15, CASP2, CPNE1, EGFL6, COMMD3, PFKFB3, DHRS3, STAP2, PDHX, GYG2, SCUBE2, AKR1C3, MMP11, TRIM29, TMEM14A, AADAC, STEAP1, ABHD6, FEZ2,
TCAF1, CDH19, LTBP3, SLC14A1, PHF21A, SST, CD52, PLEC, ST6GAL1, PLP1, PIR, ADH1B, ZC3H13, GALNT3, SERPINA5, ARPP19, BAMBI, HP, ANKRD12, RTCA, RNF141

Set: LDHA
